Gene set: NRAS DEPLETION - siRNA siMut12 human GSE12445 sample 1027
Species: Homo sapiens
Database: Enrichr library Gene Perturbations from GEO
Study: GSE12445
Set type: genes differentially expressed after knockdown, knockout, mutation or overexpression of the named gene
Resource: http://www.ncbi.nlm.nih.gov/geo/

Up-regulated or higher (263):
A2M, AARS1, ACADVL, ACAN, ACAT1, ACOT13, ADAR, ADD3, AKR1B1, AKR1C1, AKR1C2, ALDH9A1, ANXA11, ANXA4, ASNS, ASS1, ATP5F1C, ATP5MF, ATP5MG, ATP5PD, ATP6V0D1, ATRAID, B2M, BZW2, C5orf15,
CAT, CCL2, CCNG1, CCNI, CD63, CD9, CD99, CDC25B, CHCHD2, CHMP2A, CITED1, CKAP4, COX5B, COX6A1, COX6B1, COX6C, COX7A2, COX8A, CS, CTSA, CYP27A1, DAZAP2, DBI, DCTN3, DDIT4,
DDOST, DENND10, DHRS3, DYNLRB1, ECH1, EEF1A1, EIF3H, EIF4A2, EPHX1, ESD, ETFB, FBXO7, FDFT1, FOXC1, FTH1, FTH1P5, FTL, FXYD3, GABARAP, GABARAPL2, GAPDH, GARS1, GLO1, GLT8D2, GLUL,
GNAS, GNB2, GNPDA1, GPI, GPX4, GSTM3, GSTO1, GSTP1, GTF3C3, GUSB, GYPC, H3P6, HADHB, HAX1, HIGD2A, HINT1, HK1, HLA-A, HLA-B, HLA-C, HMGCL, HMGN3, HSPA1A, HSPB1, HUWE1,
IDH1, IDI1, IFI16, IFITM2, IFITM3, IMPA2, IRS2, ISYNA1, JAM3, JARID2, KLHDC3, LAPTM4A, LGALS1, LOC100505584, LOC730101, LPCAT1, LSM7, LTA4H, MAGED1, MCF2L, MCM2, MDH1, MFSD12, MGST3, MIF,
MKNK2, MORF4L1, MRPS33, MT1E, MT1F, MT1HL1, MT1X, MT2A, MZT2A, NACA, NBPF10, NBPF15, NCALD, NDUFA1, NDUFA2, NDUFA8, NDUFB2, NDUFB3, NDUFB4, NDUFB5, NDUFS2, NFKBIA, NIPSNAP1, NNMT, NOP10,
NOP53, NPC2, NPIPA1, NPTX2, NQO1, OAZ1, OLFML2A, OTOR, PCDHGA9, PCOLCE, PFKM, PGD, PIR, PKD1P1, PLOD3, PLP1, PLPP3, PODXL, POLR2G, POLR2J, PRDX1, PSAP, PSMB3, PSMD4, PSME1,
PSME2, PSMG2, PTTG1, PUDP, RAB13, RBMS1, RBPJ, REV3L, RNF187, RPA3, RPL10A, RPL12, RPL13A, RPL22, RPL23A, RPL27A, RPL3, RPL30, RPL31, RPL32, RPL4, RPL41, RPLP0, RPLP0P6, RPS19,
RPS2, RPS3A, RPS9, RXRG, S100A4, S100A6, SARS1, SEC31B, SELENOW, SEPTIN7, SERF2, SERPINA3, SERPINH1, SF3B5, SLC25A6, SLC35E2B, SLC7A5, SLIRP, SNAI2, SNHG32, SNRPC, SNRPD2, SNURF, SOD1, SOD2,
SPAG7, SRP14, SRPX, STK32B, TAF10, TALDO1, TAPBP, TAX1BP1, TBCA, TBCB, TECR, THYN1, TKT, TMEM14A, TMEM59, TMSB10, TNS3, TOMM7, TPI1, TPT1, TRMT112, TSPO, TUBA1A, TXNRD1, UBB,
UBE2V1, UQCR10, UQCRC1, UQCRC2, UQCRFS1, UQCRH, VAMP3, VIM, VPS28, VWA5A, WARS1, WDR12, ZFAND5

Down-regulated or lower (337):
ABCE1, ACTB, ACTG1, ACTN1, ACTR2, ACTR3, ADAM9, ADRM1, ADSL, ANXA1, ANXA2, ANXA2P2, AP1S2, APIP, ARF4, ARL4A, ARL6IP1, ARPC2, ARPC5, ARPC5L, ATP1A1, ATP1B3, ATP5F1B, ATP5PB, AUP1,
AURKA, B4GALT6, BAALC, BIRC2, BUB3, BZW1, C1QBP, C8orf33, CAB39, CALM2, CANX, CAP1, CAPN2, CAPRIN1, CAV1, CBX3, CCDC86, CCDC90B, CCNB1, CCNC, CCND1, CCT2, CCT3, CCT5, CCT6A,
CD44, CD59, CDC20, CDK1, CDK2AP1, CDV3, CENPU, CEP55, CERS2, CFAP298, CHCHD3, CKAP2, CLIC1, COPS6, CORO1C, COTL1, CSNK2B, CSRP2, CTNNAL1, CTSC, CYC1, CYCS, DDAH1, DDX21, DDX39A,
DEK, DHX15, DHX9, DKC1, DNAJC7, DPYSL2, DRAP1, DSTN, DYNLL1, DYNLT3, EBNA1BP2, EEF1B2, EEF1G, EEF2, EHBP1, EIF1, EIF1B, EIF2S1, EIF2S3, EIF3CL, EIF3I, EIF4A1, EIF4G2, EIF5, EIF5A,
EIF6, EMG1, EMP1, ENO1, ETF1, FHL2, FKBP1A, FXYD5, GBE1, GINS1, GLRX2, GNG12, GTF2A2, GTF3A, GULP1, H2AZ1, H3-3B, H4C3, HARS1, HAT1, HEATR1, HIF1A, HIGD1A, HJURP, HMGA2,
HMGN1, HNRNPA1, HNRNPA2B1, HNRNPA3, HNRNPAB, HNRNPH1, HPCAL1, HSP90AA1, HSP90AB1, HSPA5, HSPA8, HSPD1, HSPE1, HYI, IFNGR2, IFRD1, IGF2BP2, ILF2, IMPA1, IPO5, IRAK1, ITPRID2, JTB, KIF2C, KPNA2,
KRT18, LDHA, LPXN, LRRC59, LSM1, LSM4, MAGEA12, MAGEA3, MAGEA6, MAPRE1, MCL1, MEA1, MELK, MEX3C, MGLL, MOK, MRPL15, MRPL33, MRPL39, MRPL42, MRPS35, MRTO4, MTHFD1, MXRA7, MYL12B,
MYOF, NAA50, NET1, NME1, NPM1, NRAS, NT5E, NUCLEOLIN, NUDC, NUDT15, ODC1, OLA1, PABPC1, PABPC4, PARK7, PBK, PCNA, PFDN2, PFKP, PFN1, PFN2, PHC2, PHLDA1, PLAU, PLAUR,
PLP2, PMP22, POMP, POPDC3, PPIA, PRC1, PRMT1, PRNP, PSMA5, PSMA6, PSMB7, PSMC3, PSMC5, PSMD14, PSME3, PTBP1, PTGES3, PTPRF, PTS, PYGB, RAB5IF, RAC1, RACK1, RAN, RANBP1,
RBBP4, RBBP8, RCAN1, RGS17, RHOC, RIC8A, RLIM, RND3, RPL11, RPL13, RPL17, RPL18AP3, RPL21, RPL24, RPL27, RPL29, RPL34, RPL35A, RPL36AL, RPL37, RPL5, RPL7A, RPL8, RPLP1, RPS12,
RPS13, RPS20, RPS21, RPS23, RPS26, RPS27, RPS29, RPS4X, RPS4Y1, RPS6, RPSA, RRM1, RRM2, S100A10, SCHIP1, SEC61B, SEH1L, SERPINE2, SETP4, SFPQ, SFRP1, SH2B3, SLC20A1, SLC25A3, SLC25A32,
SLC25A5, SLC38A2, SMAGP, SMC4, SMS, SNRNP25, SNRPB2, SNRPG, SPATS2L, SPRY2, SRM, SRP9, SRSF1, SRSF2, SRSF3, SRSF4, STARD7, STRAP, TARDBP, TAX1BP3, TEX30, TFPI, TIMCC, TIMM13, TIMM17A,
TIMP3, TM4SF1, TMED5, TMEM158, TMX1, TNFRSF12A, TPM1, TPM4, TPX2, TRA2B, TRIOBP, TSC22D1, TSPAN13, TUBA1C, TUBB, TUBB4B, TUBB6, TUBG1, TXNL1, U2AF1, UAP1, UBE2C, UBE2M, UBE2S, VAPA,
VBP1, WDR1, WDR77, XPO1, XRCC5, YWHAE, YWHAQ, YWHAZ, ZBTB38, ZMPSTE24, ZNF706, ZWINT
